# BDH1

Organism: Homo sapiens
Source: Harmonizome dataset LINCS L1000 CMAP CRISPR Knockout Consensus Signatures
Set type: gene perturbation
Association: gene-gene associations by differential expression of gene A following perturbation of gene B
Measurement: gene expression by L1000 assay

3-hydroxybutyrate dehydrogenase, type 1. This gene encodes a member of the short-chain dehydrogenase/reductase gene family. The encoded protein forms a homotetrameric lipid-requiring enzyme of the mitochondrial membrane and has a specific requirement for phosphatidylcholine for optimal enzymatic activity. The encoded protein catalyzes the interconversion of acetoacetate and (R)-3-hydroxybutyrate, the two major ketone bodies produced during fatty acid catabolism. Alternatively spliced transcript variants encoding the same protein have been described. [provided by RefSeq, Jul 2008] (NCBI Entrez Gene Database, 622)

Increased expression (250):
ADIRF, CRIP1, TIMP3, SLC30A1, CXCL12, IFI27, CKS2, DHRS2, PTGER4, CTSK, ZBTB20, CRK, CD69, SERPINF1, RGCC, PTGDS, SPINK1, RNASE1, KLF6, SPRY1, SNAP25, LGALS1, SPON1, LXN, APOLD1,
DCK, KRT19, MRPS30, DDX21, ITM2C, GPM6B, RPA3, ICAM2, DUSP5, LAMP5, LY86, CA2, FN1, AHR, CXCR4, DYNLL1, SPINK4, PCTP, ALCAM, PFDN4, PXDN, NOTCH2NLA, AHNAK, PLPP1, FRZB,
PLIN2, SLC38A1, GUCY1A1, CD99, SRPX, MBOAT7, CCNG2, EMX2, SPARCL1, CDKN3, ATF3, ID2, LPAR1, HSPA1A, MT1E, COMMD8, GPA33, ALDH1A2, PROM1, ACTA2, RBM47, PTGIS, CTSZ, PLGRKT, P2RY14,
TTC39A, STC2, HOXA11, MUC2, PSAT1, SELL, TIMM17B, COL3A1, EVI2A, SLC38A2, RAB32, OLFML3, RPS4Y1, JPT1, DPP8, FST, LPP, ADH1B, TMEM223, P2RX5, MRPL13, COL6A2, PCLAF, CDC20, KLF7,
IFNGR1, KLF5, CD200, ZBTB35, TYROBP, S100A6, ALOX5, ADGRL4, ANPEP, LYPLA1, GAS7, TMEM100, CHAC1, PELI1, CLEC3B, ZBTB10, CDKN2C, PTP4A1, TSPAN7, SLC7A11, PGF, KCTD12, RPS27L, CDC42, EMP1,
LMO2, ATP5MG, RHOB, SPATS2L, SEPTIN11, HSP90AA1, RBM3, ADGRG2, MYBPC1, CHST15, TAGLN, CDC42SE1, KLK6, RUFY3, ELN, SLC20A1, KLK5, TYMS, OLFML2A, ZNF423, HMBOX1, ADH5, APOC1, ABHD3, CHMP5,
S100P, ANXA2P2, EIF4G1, GNAQ, TIMM22, AREG, CLCA1, NAT1, LAMTOR3, PPARG, GULP1, TAOK3, NDUFB6, IGFBP4, METTL5, CDCA4, SERINC5, ZNF281, CLU, BANK1, TPSAB1, GAL, SUB1, TPGS2, ZEB1,
CYP2J2, RPL39L, SEMA6A, TMED5, CEP170, ANKRD28, SELENOF, TSEN2, CD320, CILP, GSPT2, MAPK6, PRR7, YWHAB, TIMM8B, TMEM267, FAM107A, SLC39A6, L1TD1, BEX1, MRPL19, TXN, C3, CA4, RAB11FIP2,
CMTM6, SLC2A6, LGALS3, KRT23, CAAP1, AGTR1, FKBP1B, KIF1A, C1orf54, LRRC40, IFI6, EP300, IGF1, HAS2, FRYL, BEX4, MS4A12, SLC12A7, SLC14A1, MOB4, NDUFB3, ADAM10, CASP8, MTF2, DCPH1,
PLXNC1, RNF144A, DCN, TMEM126B, PDGFRA, CNIH1, CHMP2B, TPST2, RELN, TJP2, RNF138, MRPL58, LPXN, ASPH, MAFG, RNF38, FABP5, PDGFD, MMD, CD300A, TMEM135, LMNB1, PLSCR1, SPTBN1, UBE2E1

Decreased expression (249):
NELL2, GPNMB, MAGEA3, WNT5A, CRISP3, NTS, NDRG1, KRT15, NVL, CLCA2, IL7R, BAMBI, IGSF3, GSTA1, HS3ST3A1, COL7A1, PFKL, TTC3, KRT16, AKT1, PRSS21, IL2RG, TSPAN8, CHP1, CELSR1,
TOX3, XIC, HLA-DQA1, CALR, S100A7, TNC, HOOK2, ACOX2, NSDHL, TPM2, AQP3, PRAME, AKAP9, COCH, ALDH1A3, TBC1D4, GLG1, SFRP1, GANAB, IGFBP2, ABCC5, STXBP2, STATH, LTF, TGFB1,
KRT6A, KLHDC3, ADI1, SSBP2, MMP12, GUCY2C, PITX1, CHST1, MAGEA12, CARMIL1, CXCL1, PTMS, OS9, MAF, SLPI, SEMA3C, ALDH1A1, SLC7A8, IFRD2, TUFT1, NPEPL1, PTPRZ1, CDK14, RHCG, CRYM,
SNCA, COL18A1, PI3, PLK1, ARG2, ATP1A1, KRT13, COTL1, NAV2, DNM1L, RPS6KA1, OBSL1, TPI1, PDZK1IP1, ZIC1, MLF1, ACE2, UAP1, PDCD4, DPEP1, ULK1, CXCL2, IGFBP6, ACP3, BPHL,
PRTN3, GPI, FOXE1, CLIC3, CST7, TMEM45A, PILRB, TLN1, PBXIP1, ME1, DEGS1, FHOD3, MLEC, STARD3, PRMT1, AUTS2, IMPA2, POLR2I, GRINA, MAN1C1, TMEM255A, KCNJ15, PLEKHS1, COXFA4L2, NPTXR,
TMEM132A, NUDT9, LTBP2, KRT5, STC1, PPP1R13B, FOLH1B, PGAP3, NR1D2, FUS, MYBL2, SPRR2B, ABLIM1, TRPM4, EPS8L2, CDC25B, NPL, PRDX2, REEP1, PFKM, NOX4, EFEMP1, DMD, SLC22A1, ADGRG1,
FAM13A, ABCC4, KCNK5, COL9A2, KRT17, TCAP, MAPKAPK2, GP1BB, PEBP1, VLDLR, GDI1, FLNA, ROGDI, CHGB, SMS, P3H2, ANXA6, GRB7, NHS, CITED2, RNF167, SLC3A1, PLCB4, IL2RB, SF3B3,
KIF2C, ALDOA, DST, TRPS1, BGN, GSDME, AP2M1, ACADVL, TLCD3A, TLE5, EFNA1, GABRE, PDZD2, JUP, CD40, PRB3, CALML3, GSTA4, FLOT1, CADPS2, ABCG1, SPRR1B, CETN2, SPRR3, CLASRP,
ZNF205, ITGB3, SELENBP1, APOBEC3B, HCP5, PIR, TNNC1, MUC5B, TMPRSS11D, PKM, SERPINB3, ACSM3, BMI1, MAGEC2, TMEM214, OGDHL, KMT2B, ITPR3, ZNF750, MAGEA11, EMD, PLD3, ALDH18A1, NCOR2, COG7,
BIRC5, NCKAP1L, PDE4DIP, FOXL2, PCK1, TCF25, ODAM, CKAP4, ADGRG6, SERPINB6, SIDT2, IFITM1, RET, PCOLCE2, PIK3R1, IPCEF1, CES1, ACVR1B, MYO6, SIGIRR, AKTIP, TYK2, CLSTN1, PFKFB3

Link: https://ncbi.nlm.nih.gov/gene/622
